# Lidocaine (hydrochloride)_SHP-77

Organism: Homo sapiens
Source: Harmonizome dataset Tahoe Therapeutics Tahoe 100M Perturbation Atlas
Set type: drug perturbation
Association: gene-drug perturbation associations by differential expression of gene following drug perturbation
Measurement: gene expression by RNA-seq

Lidocaine (hydrochloride) perturbation in SHP-77 cell line (Tahoe Therapeutics)

Increased expression (100):
- PDE10A (phosphodiesterase 10A)
- SNAP25 (synaptosome associated protein 25)
- STXBP5 (syntaxin binding protein 5)
- MCL1 (MCL1 apoptosis regulator, BCL2 family member)
- INHBA (inhibin subunit beta A)
- FNDC3A (fibronectin type III domain containing 3A)
- NR3C1 (nuclear receptor subfamily 3 group C member 1)
- MYH9 (myosin heavy chain 9)
- SLC38A2 (solute carrier family 38 member 2)
- NCKAP5 (NCK associated protein 5)
- PITPNC1 (phosphatidylinositol transfer protein cytoplasmic 1)
- IRS2 (insulin receptor substrate 2)
- EXT1 (exostosin glycosyltransferase 1)
- TRIO (trio Rho guanine nucleotide exchange factor)
- PDE4D (phosphodiesterase 4D)
- FGF14 (fibroblast growth factor 14)
- ARHGAP26 (Rho GTPase activating protein 26)
- PSD3 (pleckstrin and Sec7 domain containing 3)
- PELI2 (pellino E3 ubiquitin protein ligase family member 2)
- AP1S3 (adaptor related protein complex 1 subunit sigma 3)
- LOC112694756 (uncharaterized LOC112694756)
- PTCHD4 (patched domain containing 4)
- CNKSR3 (CNKSR family member 3)
- GNL3L (G protein nucleolar 3 like)
- RNF213 (ring finger protein 213)
- ADARB2 (adenosine deaminase RNA specific B2 (inactive))
- TNFRSF21 (TNF receptor superfamily member 21)
- SMYD3 (SET and MYND domain containing 3)
- ASPH (aspartate beta-hydroxylase)
- PRKDC (protein kinase, DNA-activated, catalytic subunit)
- TOX (thymocyte selection associated high mobility group box)
- MACF1 (microtubule actin crosslinking factor 1)
- DST (dystonin)
- TENM1 (teneurin transmembrane protein 1)
- HSP90AB1 (heat shock protein 90 alpha family class B member 1)
- TXNRD1 (thioredoxin reductase 1)
- WWOX (WW domain containing oxidoreductase)
- NBEA (neurobeachin)
- HUWE1 (HECT, UBA and WWE domain containing E3 ubiquitin protein ligase 1)
- MDGA2 (MAM domain containing glycosylphosphatidylinositol anchor 2)
- AGAP1 (ArfGAP with GTPase domain, ankyrin repeat and PH domain 1)
- PDK4 (pyruvate dehydrogenase kinase 4)
- RPH3AL (rabphilin 3A like (without C2 domains))
- FAT1 (FAT atypical cadherin 1)
- TOP1 (DNA topoisomerase I)
- HIVEP2 (HIVEP zinc finger 2)
- STC1 (stanniocalcin 1)
- ANKRD36C (ankyrin repeat domain 36C)
- TRIM9 (tripartite motif containing 9)
- DOCK5 (dedicator of cytokinesis 5)
- TRAPPC9 (trafficking protein particle complex subunit 9)
- LCOR (ligand dependent nuclear receptor corepressor)
- TACC2 (transforming acidic coiled-coil containing protein 2)
- SPTBN1 (spectrin beta, non-erythrocytic 1)
- SLC7A2 (solute carrier family 7 member 2)
- USP34 (ubiquitin specific peptidase 34)
- BACE2 (beta-secretase 2)
- SCFD2 (sec1 family domain containing 2)
- GDAP1 (ganglioside induced differentiation associated protein 1)
- PPARGC1A (PPARG coactivator 1 alpha)
- XRCC5 (X-ray repair cross complementing 5)
- NEDD4L (NEDD4 like E3 ubiquitin protein ligase)
- MAP7 (microtubule associated protein 7)
- RBM19 (RNA binding motif protein 19)
- MACROD2 (mono-ADP ribosylhydrolase 2)
- CDK13 (cyclin dependent kinase 13)
- TBC1D22A (TBC1 domain family member 22A)
- ZFHX3 (zinc finger homeobox 3)
- ST18 (ST18 C2H2C-type zinc finger transcription factor)
- GAREM1 (GRB2 associated regulator of MAPK1 subtype 1)
- KCNJ6 (potassium inwardly rectifying channel subfamily J member 6)
- SMOC1 (SPARC related modular calcium binding 1)
- TTC19 (tetratricopeptide repeat domain 19)
- GRAMD4 (GRAM domain containing 4)
- SIK2 (salt inducible kinase 2)
- KIF26B (kinesin family member 26B)
- ACTG1 (actin gamma 1)
- PLCB1 (phospholipase C beta 1)
- ANKH (ANKH inorganic pyrophosphate transport regulator)
- EGFR (epidermal growth factor receptor)
- VPS13B (vacuolar protein sorting 13 homolog B)
- CEMIP (cell migration inducing hyaluronidase 1)
- RHOA (ras homolog family member A)
- EIF4G3 (eukaryotic translation initiation factor 4 gamma 3)
- FHIT (fragile histidine triad diadenosine triphosphatase)
- FNDC3B (fibronectin type III domain containing 3B)
- MARS1 (methionyl-tRNA synthetase 1)
- RALY (RALY heterogeneous nuclear ribonucleoprotein)
- RIMS2 (regulating synaptic membrane exocytosis 2)
- RNF144A (ring finger protein 144A)
- GOLGA3 (golgin A3)
- LPP (LIM domain containing preferred translocation partner in lipoma)
- RPTOR (regulatory associated protein of MTOR complex 1)
- ATF6 (activating transcription factor 6)
- INTS6 (integrator complex subunit 6)
- EPHA4 (EPH receptor A4)
- VPS45 (vacuolar protein sorting 45 homolog)
- CACNA1D (calcium voltage-gated channel subunit alpha1 D)
- UGGT2 (UDP-glucose glycoprotein glucosyltransferase 2)
- SETX (senataxin)

Decreased expression (100):
- PTMA (prothymosin alpha)
- NDRG1 (N-myc downstream regulated 1)
- ZNF292 (zinc finger protein 292)
- DTNA (dystrobrevin alpha)
- SGIP1 (SH3GL interacting endocytic adaptor 1)
- MAP1B (microtubule associated protein 1B)
- PLOD2 (procollagen-lysine,2-oxoglutarate 5-dioxygenase 2)
- CHGB (chromogranin B)
- ENO1 (enolase 1)
- MATR3 (matrin 3)
- CALCA (calcitonin related polypeptide alpha)
- PCCA (propionyl-CoA carboxylase subunit alpha)
- GRB10 (growth factor receptor bound protein 10)
- PGAP1 (post-GPI attachment to proteins inositol deacylase 1)
- RPS21 (ribosomal protein S21)
- MIS18BP1 (MIS18 binding protein 1)
- GPC5 (glypican 5)
- EGR1 (early growth response 1)
- RPS19 (ribosomal protein S19)
- RBPJ (recombination signal binding protein for immunoglobulin kappa J region)
- NALF1 (NALCN channel auxiliary factor 1)
- RPS6 (ribosomal protein S6)
- FKBP9 (FKBP prolyl isomerase 9)
- SSBP2 (single stranded DNA binding protein 2)
- ESRRG (estrogen related receptor gamma)
- REV3L (REV3 like, DNA directed polymerase zeta catalytic subunit)
- DGKB (diacylglycerol kinase beta)
- TPD52 (tumor protein D52)
- IGFBP2 (insulin like growth factor binding protein 2)
- SCAF11 (SR-related CTD associated factor 11)
- CHD7 (chromodomain helicase DNA binding protein 7)
- RIT2 (Ras like without CAAX 2)
- LMAN1 (lectin, mannose binding 1)
- RNF19A (ring finger protein 19A, RBR E3 ubiquitin protein ligase)
- EYA2 (EYA transcriptional coactivator and phosphatase 2)
- RB1CC1 (RB1 inducible coiled-coil 1)
- MAP4K5 (mitogen-activated protein kinase kinase kinase kinase 5)
- SINHCAF (SIN3-HDAC complex associated factor)
- NIPSNAP2 (nipsnap homolog 2)
- WDR45B (WD repeat domain 45B)
- LCORL (ligand dependent nuclear receptor corepressor like)
- IGFBP5 (insulin like growth factor binding protein 5)
- PIAS2 (protein inhibitor of activated STAT 2)
- TOP2A (DNA topoisomerase II alpha)
- ISG15 (ISG15 ubiquitin like modifier)
- RPRD2 (regulation of nuclear pre-mRNA domain containing 2)
- NCAM1 (neural cell adhesion molecule 1)
- ANKRD28 (ankyrin repeat domain 28)
- ELL2 (elongation factor for RNA polymerase II 2)
- RPS14 (ribosomal protein S14)
- HNRNPU (heterogeneous nuclear ribonucleoprotein U)
- PEG10 (paternally expressed 10)
- MRPS6 (mitochondrial ribosomal protein S6)
- CENPF (centromere protein F)
- ECT2 (epithelial cell transforming 2)
- RNF145 (ring finger protein 145)
- TFF3 (trefoil factor 3)
- RPLP1 (ribosomal protein lateral stalk subunit P1)
- SRP54 (signal recognition particle 54)
- NKTR (natural killer cell triggering receptor)
- ZCCHC7 (zinc finger CCHC-type containing 7)
- ZNF395 (zinc finger protein 395)
- GPHN (gephyrin)
- P4HA1 (prolyl 4-hydroxylase subunit alpha 1)
- JAM3 (junctional adhesion molecule 3)
- TNRC6B (trinucleotide repeat containing adaptor 6B)
- GOLGA4 (golgin A4)
- EIF3E (eukaryotic translation initiation factor 3 subunit E)
- BCKDHB (branched chain keto acid dehydrogenase E1 subunit beta)
- TENT4A (terminal nucleotidyltransferase 4A)
- BHLHE40 (basic helix-loop-helix family member e40)
- GSR (glutathione-disulfide reductase)
- OGA (O-GlcNAcase)
- LIFR (LIF receptor subunit alpha)
- SEPTIN7 (septin 7)
- CCDC88A (coiled-coil and HOOK domain protein 88A)
- PHIP (PHIP subunit of CUL4-Ring ligase complex)
- RPS27 (ribosomal protein S27)
- PPME1 (protein phosphatase methylesterase 1)
- ZEB1 (zinc finger E-box binding homeobox 1)
- BNIP3 (BCL2 interacting protein 3)
- NEMF (nuclear export mediator factor)
- FANCL (FA complementation group L)
- POGZ (pogo transposable element derived with ZNF domain)
- PDIA6 (protein disulfide isomerase family A member 6)
- ADNP (activity dependent neuroprotector homeobox)
- NOL4 (nucleolar protein 4)
- ATP5F1E (ATP synthase F1 subunit epsilon)
- SF3B2 (splicing factor 3b subunit 2)
- TPR (translocated promoter region, nuclear basket protein)
- RPS29 (ribosomal protein S29)
- PALS2 (protein associated with LIN7 2, MAGUK p55 family member)
- TNKS (tankyrase)
- TENT5A (terminal nucleotidyltransferase 5A)
- SLC36A4 (solute carrier family 36 member 4)
- NGLY1 (N-glycanase 1)
- CSMD3 (CUB and Sushi multiple domains 3)
- PFN1 (profilin 1)
- CDCA2 (cell division cycle associated 2)
- S100A9 (S100 calcium binding protein A9)
